PRRG4
Homo sapiens, Harmonizome dataset LINCS L1000 CMAP CRISPR Knockout Consensus Signatures

proline rich Gla (G-carboxyglutamic acid) 4 (transmembrane).  (NCBI Entrez Gene Database, 79056)

Link: https://ncbi.nlm.nih.gov/gene/79056
Set type: gene perturbation
Association: gene-gene associations by differential expression of gene A following perturbation of gene B
Measurement: gene expression by L1000 assay

Increased expression (250):
SELENOP, HBB, SSBP2, ARID4A, PRDX2, POLE2, RNASE6, BEX1, LYZ, S100A9, GAPDH, MDFIC, TUBB2A, LGALS13, FCER1A, NTS, RPS5, TMEM14B, CTSH, CSRP3, COMMD10, CFI, CSTA, RNASE1, CA2,
CST3, TSPAN6, CCNA2, GATM, PAK1, SELENBP1, SERPINA3, DCK, CD99, MNDA, AKAP7, CLDND1, INSIG1, PBX1, GLUL, CDH3, CPVL, TFDP1, IMPA2, RSL24D1, SELL, MAD2L1, HS3ST1, MS4A6A, PTPRZ1,
GCA, ATG5, HNMT, CGRRF1, SDHAF3, PEX2, CLEC2B, AK4, RHOA, SERPINA1, NREP, CLCA1, PSMD10, CD48, PCP4, RPA3, SPC25, PTPRN2, SCAMP1, KRCC1, SELENOF, IGFBP2, F2R, OLFM4, CAPZA2,
GPR65, CASP1, NDUFS4, ID4, DHRS3, CDCA4, AMD1, EXOC5, COPS4, HERPUD1, OIP5, HS2ST1, CCNC, CD2, SLC16A1, RPRD1A, ARL5A, TPD52L1, GTPBP8, RNASE2, WFDC2, SRP9, GEMIN2, MS4A4A, CDC42,
NMU, DLGAP5, ACTB, CPQ, SCD5, ITGAE, RCN2, FCN1, CETN2, GPR37, SRSF1, RBM3, H2AC25, GIMAP5, TMEM14A, DHCR7, THAP12, STEAP1, LST1, SUB1, CHI3L1, LTF, MOCS2, FPR1, CNN3,
B3GNT2, CANX, OPHN1, CHPT1, FCGBP, SEC23A, NIPSNAP2, ZNF226, GUCY2C, HIGD1A, CAMK2N1, NUP37, ACYP2, FZD6, IFT52, PRKRA, CLEC7A, S100B, SIAH2, ENTPD1, ITGB3BP, EIF3M, ASF1A, CNOT8, ILF2,
TMED7, DPH5, NPM3, TAF9B, COMMD8, ADAM28, CALML4, RAB25, UQCRC2, HADHA, ZMYND11, PRKACB, NUDT21, C1orf174, CD14, PPA2, PSMB3, SRP72, MAP2K6, ANKS1B, HOPX, SAR1B, NDUFB6, MRPL13, NHERF1,
SELENOW, AIF1, DCPH1, GSTA4, DUT, CDK1, TMEM168, HSPA13, GNAI3, NDP, PSMC3, F13A1, KYAT3, ORC4, AGPAT5, SELENOT, CLU, S100A7, MRPL42, LY6D, S100A8, RBBP4, TMEM38B, ITM2A, APIP,
NRN1, POLB, FBXO3, MED28, PIGC, HSDL2, NDN, ASNSD1, ARPC5, DAZAP2, CD164, TIMM9, TMEM126B, GYPC, UBE2E1, NTAQ1, S100A12, IPO5, DRC9, RBMX, DIRAS3, SNX10, ATAD2, RHOB, DMAC2L,
NDUFB5, SCRG1, MOB4, BIRC5, STOML2, MRPL39, THYN1, ARMC1, PEG3, DYNLT1, NUSAP1, GSTO1, TFPI, TRMT5, PCLAF, VBP1, TLR1, SERPINB9, ACADM, CCR1, ADPRM, CRYZ, SSR1, HSBP1, B3GNT1

Decreased expression (249):
GNAS HSPA1A KRT7 SPRED2 ASS1 TFPI2 AMIGO2 TGM2 SIK1 SLC20A1 HTRA1 MET PKD1P1 PLAAT3 GPNMB KRT14 PAPSS2 CTSD CHAC1 EHD3 HMOX1 COG7 ADAMTS1 NUAK1 LIMCH1
MGLL RFTN1 MVP SMAD7 GADD45A NPIPA1 NEAT1 DNAJC2 AKR1B1 RABEP2 TNFRSF10B NXN ECM1 SEMA5A PEG10 YTHDF1 PLXNB2 MBOAT7 GPRC5A BMP2 GOLGA8A H2BC5 TACC2 IER5 RRAGD
PKD2 PLK2 TNS3 AKAP9 HSPH1 L1CAM NPIPB3 SOCS2 INHBA MICAL1 FOSB LAMB1 ABCC1 GALNT14 GDF15 PPP1R15A PLXND1 IRS2 PXDC1 CTBP2 SEMA3C SLPI NRCAM VGLL4 NNMT
AKAP8 MAST4 LAMA5 RND3 ELF4 SLC38A1 DIPK1A PTK2B SCGB2A1 MITF UBA1 NOTCH1 TSPAN4 AMOTL2 GARS1 MLPH TBC1D8 LGALS3BP LOXL2 SYNE1 WARS1 UBR4 SPATA20 PLEKHM1 RAP1GAP2
CUX1 CDKN1A GSDME KRT17 PDE4DIP TIMM22 DNAJB2 TSLIG3A MAGEA3 RRBP1 CRYAB ITGA3 RABGAP1L COL9A2 TNNC1 ZGPAT WASL PLXNA1 IGF1R COL7A1 MICAL2 SCGB2A2 CTSA ANKRD11 IGF2R
IFI27 MNT OLFML2A KLHL24 CRISP3 FN1 TNFRSF21 STC2 CCND3 SPRY4 CAPN3 PIEZO1 COPG1 ITSN2 AMDHD2 LY6E GGT1 JUP THBS2 DUSP7 SWAP70 MINK1 ZBED2 TRIB1 RGS16
PLOD3 DYNLL1 NUDT9 IL6R PARP12 KIAA0930 LAMC2 UPK1B INPP4B LTBP2 NEDD9 MYOF KCNJ16 ZC3H12A HSPB8 SMC1A RRAD BRD4 USP47 SIRPA PRSS23 ARFGAP3 HDLBP MYH9 ESF1
ACTN4 EPHA2 SQSTM1 DDRGK1 NOP56 ADCY9 LDOC1 OSBPL10 ATP13A1 IGLL1 STK38 CD79B DHRS2 RBCK1 POLR3E NLRP2 LIPG TNIP1 H2BC12 GBA1LP CD9 GAREM1 AKR1C2 EIF3B MID1
IFRD1 TIPARP SEC14L1 EIF4G3 MFSD12 WWC1 PACSIN2 CDIPT LARP1 BCAT2 USP9X SGCE AHSA1 CLIP2 MAP9 SLIT1 SLC18A1 JMJD6 TCIRG1 TRIM29 AKAP8L TAX1BP3 G6PD DNAJB1 ASAP2
OFD1 TRIO RHBDF1 NDRG4 IL6 CDV3 GAS6 CHD4 AP3D1 MBL2 PRRC2C SMURF2 SLCO4A1 PABPC4 PODXL MAPKBP1 PFKM MN1 SCGB1D2 TULP3 ADRM1 SRRT ATP10A LAMC1
